# BRD-K63008302

Organism: Homo sapiens
Source: Harmonizome dataset LINCS L1000 CMAP Chemical Perturbation Consensus Signatures
Set type: small molecule perturbation
Association: gene-small molecule associations by differential expression of gene following small molecule perturbation
Measurement: gene expression by L1000 assay

Increased expression (281):
RLBP1, GPC5, SP110, NTNG1, ARSF, MCAT, HTR4, COQ6, CHRNA6, GNMT, DCLK2, EOLA1, LYZL6, LDB3, TNFRSF11A, EFR3A, H4C1, CACNG1, PVT1, ACSBG1, CROT, POLR2J4, PXMP4, NDUFA6, KIRREL1,
OR10J1, SLC16A10, BZW2, BRME1, ATP1B2, TRIM14, SMPD2, ACTL8, FAM90A1, GGCT, UQCR10, CDH10, ATAD2, SNAP29, EPHA5, EXO1, KRT85, SLC4A8, PIAS1, ANGEL1, BRINP3, EOLA2, ZDHHC14, PHEX, PKDREJ,
LORICRIN, AVPR2, PGK1, CHST5, RYR3, LRTM1, SLC30A3, NT5DC3, GGTLC2, SLC26A3, CWH43, NUP214, RFPL3, PIN4, DPEP2, PEX11A, UNG, ZNF654, RHPN1-AS1, P2RY4, GALR3, OR3A1, MRPS11, ADAMTS12, SPINT3,
POPDC2, HOXD13, GUSBP3, RPUSD2, LSP1, HSD17B2, CCDC47, CPA4, UTP6, CPVL, ALK, FABP7, SLITRK2, GPRASP3, INSL5, IFNA14, SLC66A3, CXADR, IL18, CRHR2, OR7A17, PGM5, FPR3, MGST2, KPNA1,
TMED3, IL1R2, FAM186A, ARHGAP29, YWHAH-AS1, ANGPTL4, CCR8, H2AC25, KRT2, GOLGA6A, ADORA3, RAB5IF, TUBAL3, MYBPC1, ADAP2, ADPGK, RNASEH1, BCO1, SRRD, HPCAL1, MYD88, MVB12B, GABRA2, BMPR2, SLC9A2,
TIGAR, WWC1, IGF2BP3, PPCS, CCR4, OAS1, SNX29, ARL14, KIR2DL4, PRSS3, DSG1, FAM120C, NDUFA9, LINC00474, SLC28A2, DSC1, PSPN, ASB7, CNNM4, PRR11, LPIN1, LINS1, C1orf21, POLG2, HESX1,
PAGE4, MATCAP2, TYROBP, MCHR1, RAD51C, SNRPA1, FAM153A, MEIS2, MOB3B, ALOX15B, SYNJ2BP, NR5A2, SNRPD3, MAGEB2, MYCNOS, EGLN3, CRISP1, PCMTD2, STEAP1, TMEM158, NXPH4, CRYBB2, LOXL3, ZNF207, TGFB2,
DEFB126, CYP46A1, ORC5, DRG1, RPP40, CPA2, NEIL3, PMS2P3, SLC5A4, FKBP5, NR2E1, GUK1, TRIM36, COL17A1, CLDN8, ST13, DGKG, STYK1, IRX4, RNF185, CRYBB2P1, PLAC1, MYOM2, KRT32, XPNPEP3,
AGFG2, H4C7, ERGIC2, GLOD4, LGALS3, BLVRB, ATP5PO, DNMT3L, GNB1L, JPT1, ZBTB24, LRRC49, ZNF324, C2orf72, SIGLEC7, USB1, IPPK, KCNK7, SLC45A2, GALNT3, MSR1, REPS1, SNX10, ATP8B1, CCDC177,
SWAP70, ABHD3, MTNAP1, CENPBD2P, MC3R, PDZD2, ZNF235, UFD1, ERVMER34-1, ZNF205-AS1, DEF8, AQP2, TK1, COLEC12, TCP10L, EPHB4, WDR73, MFSD11, FGD6, HAUS2, CTSW, ENDOU, TRPM8, POLR2D, HMGXB3,
GABRB2, CAMK2N1, OSBPL2, SMO, EBNA1BP2, SLC7A4, APRT, ESRP1, MPHOSPH6, DCAF7, MC5R, COL8A2, UBE2O, DHRS2, GCAT, MAPK1, LTB4R, SFMBT1, DEPDC1B, MCM5, SIRPA, CEP55, SCN2A, CEBPA, HS3ST2,
TRMU, RMND5A, LDB1, TRAF3IP3, ORC6, ZNF562

Decreased expression (219):
RBM6, KAT5, POU2AF1, DDAH2, SERPINH1, KRT16, RMND5B, SPAG7, CYTIP, USF2, TFE3, P3H3, CXCL2, SENP6, FIBP, PRSS53, LAX1, FLOT1, STAT6, CTCF, RNF220, FBXW4, NFKB1, ARAP1, DCPS,
ABCF1, SF3B2, CLASRP, TRO, PAOX, DHRS3, TP53BP2, PDE1A, VPS52, RAB13, CRTAP, WDR6, FTSJ1, BCKDHA, NISCH, PTPN2, FOSB, IL24, SERPINB1, TRAF1, THOC1, BCL2, H6PD, RRAGD, UXT,
HDAC6, RAB1B, GNL1, SMARCD1, BDH2, KIT, PTPN6, MASP2, CHMP7, DNASE1L1, UBL3, PCK2, PDS5A, AMOTL2, RNLS, ARL2, STAT5A, BBS1, TRIP6, RRBP1, MSRB2, SPRR2B, WSB2, GOLIM4, TXLNA,
LTA, FBRS, NFKBIA, TBC1D2, DENND2B, VGLL3, PMF1, KBTBD4, ARHGAP1, DPP3, POU6F1, WDR13, PPP2CB, CRYAB, SSRP1, TSC1, SAFB, SPRR3, WDR18, BHLHE40, SMURF1, LAPTM4B, C14orf93, DDX54, CDS2,
PLAA, SERPINB4, AIM2, KRT14, SRSF4, CD226, HOXB2, ALX1, GNB1, RSF1, MCC, TNFRSF14, SPART, PHF11, DENND5A, MSL2, KALRN, POLR3D, TNC, RPL35A, ACTB, ME3, SPRR1A, TBC1D1, COL5A1,
PCBP4, ABCB6, EIF3F, SEPTIN11, GTF2E2, BHMT2, FAM193B, CCL19, AQP6, FGF17, CD248, FAM107A, MTHFSD, CORO2B, DPF2, RRP8, OLFML3, ACKR3, FADD, TRIM13, KLF12, OPA3, HTRA2, CLIP3, NFE2L1,
FNBP4, ARAF, ARFIP2, COL16A1, MMS19, RBM15B, FOXA2, CSTPP1, CFB, PRB1, PBX2P1, NNT, VPS35L, TENM4, TBC1D16, TTLL1, SERPINB3, TRAF3, WSB1, SLC9D1, GNA15, RGS3, ATP2C1, PAPPA, SOCS3,
KMT5B, CAPN1, SKIC2, ADH7, PTP4A3, PEX19, ASCL1, CDK5RAP2, PMP22, KRT17, ZFPL1, DDR2, ADCY9, PCGF2, SMC3, PATZ1, RSAD1, MTMR2, DAPK2, AMT, MSL3, CAPNS1, SMARCAL1, TUBB2A, NSD1,
IL6, NCSTN, HCN2, CHD7, PRAF2, BCL7B, DNAJC13, LIMA1, CCDC28B, ACP2, PFN1, BPIFA1, SEM1, GP2, KIF1B, KLC1, NSD3, CEACAM6, PEX6
